# Almonertinib (hydrochloride)_NCI-H460

Organism: Homo sapiens
Source: Harmonizome dataset Tahoe Therapeutics Tahoe 100M Perturbation Atlas
Set type: drug perturbation
Association: gene-drug perturbation associations by differential expression of gene following drug perturbation
Measurement: gene expression by RNA-seq

Almonertinib (hydrochloride) perturbation in NCI-H460 cell line (Tahoe Therapeutics)

Increased expression (100):
- CD55 (CD55 molecule (Cromer blood group))
- IGFBP3 (insulin like growth factor binding protein 3)
- FN1 (fibronectin 1)
- RPS12 (ribosomal protein S12)
- FTL (ferritin light chain)
- TPT1 (tumor protein, translationally-controlled 1)
- RPS3 (ribosomal protein S3)
- MT2A (metallothionein 2A)
- MCL1 (MCL1 apoptosis regulator, BCL2 family member)
- FTH1 (ferritin heavy chain 1)
- RPL37A (ribosomal protein L37a)
- RPL35A (ribosomal protein L35a)
- PM20D1 (peptidase M20 domain containing 1)
- RACK1 (receptor for activated C kinase 1)
- RPS8 (ribosomal protein S8)
- DYNC1H1 (dynein cytoplasmic 1 heavy chain 1)
- SMOC1 (SPARC related modular calcium binding 1)
- SCD (stearoyl-CoA desaturase)
- HSP90AA1 (heat shock protein 90 alpha family class A member 1)
- RPL31 (ribosomal protein L31)
- HSP90B1 (heat shock protein 90 beta family member 1)
- RPL26 (ribosomal protein L26)
- LDHA (lactate dehydrogenase A)
- RPS2 (ribosomal protein S2)
- EEF2 (eukaryotic translation elongation factor 2)
- PSD3 (pleckstrin and Sec7 domain containing 3)
- SPTBN1 (spectrin beta, non-erythrocytic 1)
- P4HB (prolyl 4-hydroxylase subunit beta)
- HLA-A (major histocompatibility complex, class I, A)
- ZMIZ1 (zinc finger MIZ-type containing 1)
- B2M (beta-2-microglobulin)
- RPL12 (ribosomal protein L12)
- NDRG1 (N-myc downstream regulated 1)
- ERO1A (endoplasmic reticulum oxidoreductase 1 alpha)
- POTEF (POTE ankyrin domain family member F)
- HNRNPA1 (heterogeneous nuclear ribonucleoprotein A1)
- RPS17 (ribosomal protein S17)
- GLRX (glutaredoxin)
- NR4A2 (nuclear receptor subfamily 4 group A member 2)
- KYNU (kynureninase)
- SLC2A3 (solute carrier family 2 member 3)
- RPL3 (ribosomal protein L3)
- ENO1 (enolase 1)
- ATP2B1 (ATPase plasma membrane Ca2+ transporting 1)
- SQSTM1 (sequestosome 1)
- PLAUR (plasminogen activator, urokinase receptor)
- PDLIM5 (PDZ and LIM domain 5)
- VCL (vinculin)
- SERPINE2 (serpin family E member 2)
- RPL9 (ribosomal protein L9)
- ZSWIM6 (zinc finger SWIM-type containing 6)
- BNIP3L (BCL2 interacting protein 3 like)
- SOX9 (SRY-box transcription factor 9)
- NFE2L1 (NFE2 like bZIP transcription factor 1)
- ATP1B3 (ATPase Na+/K+ transporting subunit beta 3)
- TNFAIP3 (TNF alpha induced protein 3)
- AUTS2 (activator of transcription and developmental regulator AUTS2)
- RPL36 (ribosomal protein L36)
- BNIP3 (BCL2 interacting protein 3)
- RPS7 (ribosomal protein S7)
- RPL23 (ribosomal protein L23)
- RPLP0 (ribosomal protein lateral stalk subunit P0)
- CTIF (cap binding complex dependent translation initiation factor)
- CTSL (cathepsin L)
- RPS19 (ribosomal protein S19)
- RPS4X (ribosomal protein S4 X-linked)
- RPS13 (ribosomal protein S13)
- PGK1 (phosphoglycerate kinase 1)
- INTS6 (integrator complex subunit 6)
- RPL13A (ribosomal protein L13a)
- EGR1 (early growth response 1)
- CITED2 (Cbp/p300 interacting transactivator with ED-rich tail 2)
- PRELID2 (PRELI domain containing 2)
- MSN (moesin)
- FMNL2 (formin like 2)
- ERRFI1 (ERBB receptor feedback inhibitor 1)
- GPRC5A (G protein-coupled receptor class C group 5 member A)
- NQO1 (NAD(P)H quinone dehydrogenase 1)
- ADARB2 (adenosine deaminase RNA specific B2 (inactive))
- RPL18 (ribosomal protein L18)
- RPLP1 (ribosomal protein lateral stalk subunit P1)
- NRXN3 (neurexin 3)
- RABGEF1 (RAB guanine nucleotide exchange factor 1)
- NR4A1 (nuclear receptor subfamily 4 group A member 1)
- MAP7 (microtubule associated protein 7)
- BZW1 (basic leucine zipper and W2 domains 1)
- EEF1G (eukaryotic translation elongation factor 1 gamma)
- IFIT3 (interferon induced protein with tetratricopeptide repeats 3)
- HILPDA (hypoxia inducible lipid droplet associated)
- PKM (pyruvate kinase M1/2)
- PPP1R15A (protein phosphatase 1 regulatory subunit 15A)
- KRT19 (keratin 19)
- HSPA8 (heat shock protein family A (Hsp70) member 8)
- RPL36A (ribosomal protein L36a)
- RPL19 (ribosomal protein L19)
- IRS2 (insulin receptor substrate 2)
- XYLT1 (xylosyltransferase 1)
- DOCK5 (dedicator of cytokinesis 5)
- ENO2 (enolase 2)
- NR4A3 (nuclear receptor subfamily 4 group A member 3)

Decreased expression (100):
- EFNA5 (ephrin A5)
- NAMPT (nicotinamide phosphoribosyltransferase)
- CDH11 (cadherin 11)
- NALF1 (NALCN channel auxiliary factor 1)
- ADAMTS6 (ADAM metallopeptidase with thrombospondin type 1 motif 6)
- SMYD3 (SET and MYND domain containing 3)
- TRIO (trio Rho guanine nucleotide exchange factor)
- GDA (guanine deaminase)
- PDE4D (phosphodiesterase 4D)
- MDM2 (MDM2 proto-oncogene)
- SEMA3A (semaphorin 3A)
- CYP1B1 (cytochrome P450 family 1 subfamily B member 1)
- TXNRD1 (thioredoxin reductase 1)
- SLC7A11 (solute carrier family 7 member 11)
- LIMCH1 (LIM and calponin homology domains 1)
- SLC7A2 (solute carrier family 7 member 2)
- CSGALNACT1 (chondroitin sulfate N-acetylgalactosaminyltransferase 1)
- ASH1L (ASH1 like histone lysine methyltransferase)
- NRCAM (neuronal cell adhesion molecule)
- RBMS3 (RNA binding motif single stranded interacting protein 3)
- PTPN12 (protein tyrosine phosphatase non-receptor type 12)
- PBX1 (PBX homeobox 1)
- PABPC1 (poly(A) binding protein cytoplasmic 1)
- BCAS3 (BCAS3 microtubule associated cell migration factor)
- NF1 (neurofibromin 1)
- SPOCK1 (SPARC (osteonectin), cwcv and kazal like domains proteoglycan 1)
- MAP3K20 (mitogen-activated protein kinase kinase kinase 20)
- PALLD (palladin, cytoskeletal associated protein)
- CDH13 (cadherin 13)
- NEK7 (NIMA related kinase 7)
- TGFBI (transforming growth factor beta induced)
- PDE10A (phosphodiesterase 10A)
- TNPO1 (transportin 1)
- ZC3HAV1 (zinc finger CCCH-type containing, antiviral 1)
- LPGAT1 (lysophosphatidylglycerol acyltransferase 1)
- TTC28 (tetratricopeptide repeat domain 28)
- AOPEP (aminopeptidase O (putative))
- HSPA5 (heat shock protein family A (Hsp70) member 5)
- SAMD4A (sterile alpha motif domain containing 4A)
- RASSF8 (Ras association domain family member 8)
- TM4SF1 (transmembrane 4 L six family member 1)
- SLC39A8 (solute carrier family 39 member 8)
- JMJD1C (jumonji domain containing 1C)
- RBM39 (RNA binding motif protein 39)
- EPB41L3 (erythrocyte membrane protein band 4.1 like 3)
- FNDC3B (fibronectin type III domain containing 3B)
- ENAH (ENAH actin regulator)
- COL4A5 (collagen type IV alpha 5 chain)
- BIRC6 (baculoviral IAP repeat containing 6)
- RTN4 (reticulon 4)
- PTK2 (protein tyrosine kinase 2)
- SRPK2 (SRSF protein kinase 2)
- ZMYND8 (zinc finger MYND-type containing 8)
- IGF2BP3 (insulin like growth factor 2 mRNA binding protein 3)
- NUCKS1 (nuclear casein kinase and cyclin dependent kinase substrate 1)
- HNRNPU (heterogeneous nuclear ribonucleoprotein U)
- AKT3 (AKT serine/threonine kinase 3)
- DIAPH3 (diaphanous related formin 3)
- SORBS2 (sorbin and SH3 domain containing 2)
- NFIA (nuclear factor I A)
- AGFG1 (ArfGAP with FG repeats 1)
- MGAT5 (alpha-1,6-mannosylglycoprotein 6-beta-N-acetylglucosaminyltransferase)
- IGF1R (insulin like growth factor 1 receptor)
- MAP4K4 (mitogen-activated protein kinase kinase kinase kinase 4)
- KMT2C (lysine methyltransferase 2C)
- NPAS2 (neuronal PAS domain protein 2)
- CDC42BPA (CDC42 binding protein kinase alpha)
- MFF (mitochondrial fission factor)
- UBE2H (ubiquitin conjugating enzyme E2 H)
- ANKRD28 (ankyrin repeat domain 28)
- AP3B1 (adaptor related protein complex 3 subunit beta 1)
- BMERB1 (bMERB domain containing 1)
- PDE3A (phosphodiesterase 3A)
- PTEN (phosphatase and tensin homolog)
- ZNF638 (zinc finger protein 638)
- THOC2 (THO complex subunit 2)
- PAN3 (poly(A) specific ribonuclease subunit PAN3)
- ARID2 (AT-rich interaction domain 2)
- CRIM1 (cysteine rich transmembrane BMP regulator 1)
- ATAD1 (ATPase family AAA domain containing 1)
- OSMR (oncostatin M receptor)
- CD109 (CD109 molecule)
- PRKD3 (protein kinase D3)
- AGAP1 (ArfGAP with GTPase domain, ankyrin repeat and PH domain 1)
- R3HDM1 (R3H domain containing 1)
- LUC7L3 (LUC7 like 3 pre-mRNA splicing factor)
- AHNAK (AHNAK nucleoprotein)
- SCN3A (sodium voltage-gated channel alpha subunit 3)
- MARCHF7 (membrane associated ring-CH-type finger 7)
- COG5 (component of oligomeric golgi complex 5)
- PUM2 (pumilio RNA binding family member 2)
- RBM25 (RNA binding motif protein 25)
- KIAA0825 (KIAA0825)
- MATR3 (matrin 3)
- MKLN1 (muskelin 1)
- RPS23 (ribosomal protein S23)
- DIAPH2 (diaphanous related formin 2)
- MAP3K2 (mitogen-activated protein kinase kinase kinase 2)
- MYOF (myoferlin)
- HLA-B (major histocompatibility complex, class I, B)
